Organism: Homo sapiens
Source: Harmonizome dataset Carcinogenome Chemical Perturbation Carcinogenicity Signatures
Set type: small molecule perturbation
Association: gene-small molecule perturbation associations by differential expression of gene following small molecule perturbation
Measurement: gene expression by L1000 assay

Increased expression (1000):
FOXO4, AGR2, ABHD4, NUCB2, P4HA2, NANOS3, NCK2, LRP10, DNAJB2, GOLGB1, HMOX1, HSPA1A, PIK3R3, S100A4, CALCOCO1, VAV3, SATB1, FAT1, PTPN6, GABARAP, PRSS23, ST6GALNAC2, AP1G1, TIMP2, MAP7,
VPS11, ECH1, ULK1, UBE4B, PRCP, VAT1, PDXDC1, ATG14, DSG2, PROS1, GCC2, HBA1, INTS3, PHF21A, TM9SF3, CNRIP1, SQSTM1, GDPD5, IGF2R, GABARAPL1, TMUB2, TMEM59, ERBB3, SYNE2, BAZ2B,
HDLBP, FBXW4, HECTD4, ARID4B, ATP6AP1, HDAC5, BAG6, USP9X, MTCH1, ZMIZ1, CLN3, UBQLN2, ARFIP2, NLRP4, SH3BP5, CEBPA, HSPA1B, PRAF2, NUDT9, DNAJB4, MBTPS1, SYF2, CDPF1, HERC1, CTSA,
ITFG1, OS9, GRN, GFPT1, VPS35L, CDKN1B, PTOV1, PINK1, BSDC1, MED23, CLTC, LPGAT1, IST1, PNRC1, HOXA5, ST13, EGF, HMG20B, PSG2, WHRN, MYO5A, LMBRD1, TRAK2, ATG2A, ABCB7,
NR3C1, SPAG7, KLHDC2, PBXIP1, UBE2H, DECR1, CDIPT, CTDSP2, DNAJB1, ERMAP, MFSD6, ORAI3, H2BC21, RGL2, ACTMAP, INPPL1, NBR1, SHC2, HSPA8, YTHDC1, PUM1, MBNL2, ESYT1, CALU, PHIP,
CIRSR, YPEL5, GATA3, SLC2A10, CCDC28A, SKIC2, SNX6, DAPK2, TBC1D3G, RAP1GAP, DENND4C, GNAI2, COPG1, GIGYF2, PDK2, NUMA1, MAP1LC3B, PDCD4, PLXNB2, LRRC41, ARID5B, GOLPH3L, NCAPD2, NPC1, DAB2,
ATP9A, FXR1, ARHGEF17, RNF103, PPL, CCPG1, HERPUD1, ATG13, LEP, DDR1, FIG4, HSPB8, CASP7, OVOL2, PPME1, DDB2, PLEKHM2, ATG9A, ATG2B, MYLK, KDM3B, ZNF384, ZNF292, TFAP2C, PNPLA2,
KDM5A, TMEM94, LOC122526780, USP48, MFGE8, MYL6B, STIM1, ITM2B, RAB1B, FAM53C, SLC35E2B, RAB5B, TRIP12, PIK3C2B, TBC1D15, DDB1, TM9SF2, MINPP1, ELSPBP1, PERP, SARAF, NLRX1, YIPF3, ARID4A, DDX42,
GNS, DHRS3, NOTCH2NLB, ZDHHC7, RAB17, TAX1BP1, SULT1A2, SRP14, SYNRG, AFTPH, TCF15, CYTH2, GRHL2, OSBPL9, LITAF, SERINC3, CADM1, WBP1L, COG4, CUL7, ZNF638, RSF1, LLGL2, DHX40, DVL3,
GPX4, HGSNAT, KLHL21, CRYAB, TERF2IP, WDTC1, R3HDM2, VIPAS39, CARMIL1, DENND2D, TMEM50A, C2CD3, PIP5K1C, PRKCSH, ADI1, EP300, RLF, ABCA5, MINDY1, NUP133, SPSB3, KLHL24, MCCC1, GSE1, NCSTN,
MYO7A, HSPB1, CLK3, USP8, ARHGEF12, PLXND1, NRDC, ROCK1, UFM1, CNPY3, CCNG1, ELAPOR1, FAM174B, ARMCX5-GPRASP2, ARAP1, UBXN6, BNIP3L, TSC1, MAN2B2, NCOR1, FAM13B, BEST1, OAZ2, UBR2, IGF1R,
ABCB6, LOC128125814, FAM110D, RETREG3, MAP2K5, CASP9, EEIG1, KDM6B, PCM1, TUG1, LAMP2, PLEKHS1, MCOLN3, DCAF11, PHF1, GAA, ADAMTS5, RABEP2, CNOT1, CEL, VPS39, FAXDC2, SAP130, NCALD, LMF2,
DYNLT3, PLA1A, POF1B, OGA, PSG5, BPTF, WIPI1, GBE1, PI4KB, ARHGEF5, HIVEP2, GSTZ1, ARHGAP17, SCPEP1, HBB, TMEM127, SPG7, MARK4, ARFGEF1, DCTN1, PLA2G4C, DDR2, COX7A1, GTF2I, RANBP10,
HERC2, IGBP1, HS1BP3, COL15A1, COL2A1, PIK3C2G, UCP2, COPB1, WDFY3, CCNG2, TP53BP1, PHKB, ARMCX3, TUFT1, VPS8, PNKP, RNF111, OSER1, FAM193A, ELF5, MMAB, BLOC1S1, GPR143, MYO6, RRAGC,
B4GALT4, AGBL5, SMARCC2, ZNF862, MMRN2, ADGRD2, FDXR, MITF, EXD2, BTN2A2, REPS2, SLCO4C1, TEAD3, GPRC5C, SIRT2, HDAC1, PSG3, RFX7, KIAA0232, AKAP17A, ADAM7, CNNM2, WDR44, SCCPDH, WIPI2,
TJP3, APOL1, FBLN2, TSC2, NDEL1, RAB15, SNAP23, OXTR, MBD5, UBE2L6, OSBP, NAV2, HSD17B14, ING4, RB1CC1, MKRN1, FOCAD, MAGED2, SIM1, NFE2L1, ATP6V1A, PAMR1, QPRT, POLD4, PSG4,
ATP2C1, PRKCD, PLA2G6, PHF8, RPS27L, PIWIL1, WIPF2, DHRS2, SMIM29, COL1A2, ERV3-1-ZNF117, BCORL1, JAM3, SASH1, SEC31A, WDR83OS, CHD4, PSG7, APH1B, VWA5A, VPS52, RIOK3, VPS41, STXBP2, GHR,
SUN2, EML1, PPP1R9A, RBM5, SNW1, TCF25, CRISP3, GRIP2, SLC2A1, MANSC1, SEC24B, GSDMB, TULP4, ERCC5, TMEM135, INPP1, ANKMY2, FRK, KCNK1, PIGT, EFCAB14, RAB3GAP1, GPRC5B, GABARAPL2, NFKBIL1,
REPS1, CCNB2, UBE2Q1, ECE1, SKIC3, TSPAN13, TCIRG1, BAZ2A, AAMDC, CCDC92, PLCD1, HBP1, ADAM10, EFEMP2, MOSPD2, FABP3, HSPA6, MCOLN1, NISCH, JUP, PDIA3, DENND2A, BECN1, ASPM, NADSYN1,
PLPP1, PPP1R11, ZC3H11B, RNF11, PSG6, JAK1, PAIP2B, MATN2, PHTF1, NUPR1, MAP3K12, DAAM1, ATF7IP2, TECPR2, DMTN, DMXL1, CRISP1, MYL6, HECTD3, UFC1, MAGEA8, TSPYL2, CTSV, RALGDS, MAPK13,
STAT2, CEP162, TNKS2, ATP6V0D1, APBB1, ZNF446, PPM1H, FMNL3, BRAF, APOD, OPRPN, WFS1, DNAH7, DCAF6, CUL4B, TRPC4AP, ASB8, LARP6, IRF6, IGFALS, COPB2, RAB8B, ERN2, MKLN1, LGMN,
ADGRG1, MARF1, SERINC1, ARHGEF10L, PSMD4, SIK2, ATP6V1E1, KLK1, GULP1, CLINT1, STAT6, GALNS, PDLIM1, MORF4L1, KLHL25, MGST3, USO1, RCN1, SETD1A, LDAF1, DNAL4, SETD5, FASLG, HHAT, TENT2,
DRC4, MORF4L2, CSTPP1, MTUS1, EDDM3A, RGPD8, DNASE2, POGZ, SLC67A1, HP1BP3, OSBPL2, MANBA, DCAF8, TCN1, GNE, PHF3, CNTLN, RHBDF1, ERO1B, TSNAXIP1, EIF4B, MAN2B1, ZFYVE16, BAD, SLC30A3,
PTPRK, NNT, HECA, EIF3L, BBC3, PXDC1, MYRIP, SEC24A, ANKZF1, TPM1, INSR, SMAD3, ENGASE, CDC25B, VPS13C, MLLT11, RORC, CNNM4, SPG11, CELSR2, KDM5B, CNOT8, SEC31B, OFD1, KCNJ2,
GAB2, ROPN1B, ZNF76, PIGQ, TMBIM6, MUC7, WDR13, HOXA4, SKAP2, CREBBP, CCS, KIAA0513, APOL2, LMBR1L, GRAMD1C, EXT2, MYO1D, TBC1D2B, DELE1, ZCCHC14, TOP2A, PSEN1, ZNF33B, CEP57, PLCB4,
TTC28, PADI2, BSG, CYB5R3, UFL1, CBFA2T2, RAPGEF2, PKP4, NCOA1, AFF1, PSG9, SPATA20, SEMA6C, ANGPTL2, MDM2, CDKN2B, EIF2AK3, EFHC1, DYSF, ARAF, B4GAT1, CPB1, IFT20, YIPF1, GABRP,
DAPK1, TRIM62, RBM7, COL21A1, OLFML2A, CCL22, GBA1, PLPP2, DOCK1, RETREG2, UBR4, UBXN1, TTC17, TMEM212, AGPAT4, TFE3, GDAP2, RBM23, MBNL3, LMF1, N4BP2L1, LAPTM4A, KIDINS220, RNF122, PARVA,
CACFD1, CCDC186, ADGRG6, PIR, ACOX3, CDK18, INPP5K, ZNF345, ZNF212, RING1, MVP, KLHDC10, MED14, MON1B, TTC33, SSBP2, NOTCH1, PRPF8, NEK9, SP2, PLEKHO2, NEK7, MAGEH1, CYP2A13, BMX,
JHY, SERINC5, NOP53, TRIOBP, ABCC5, MEGF8, CD2AP, DEFB126, QPCT, AZU1, SDCBP, KIF16B, DNAJC4, NDRG1, RIPPLY3, YIPF6, LRPAP1, KCNJ6, HCFC1R1, SNX19, RBM22, ARID3A, NCOA2, CLCN7, CHMP1B,
RFNG, CTSF, GTF3C1, CHD8, PTPRB, HEXB, LNX1, BRD8, HSPB7, HELZ, FBRS, CYB5R2, SIX6, TCF7, TRAM1, NCOA6, TNRC6B, ATP6AP2, HEXIM1, ADAM28, NRCAM, SLC35A3, CDKN1C, GLRB, ZNF358,
ASB9, SEC14L4, CDK5RAP3, TMEM144, ATXN3, CANT1, PKIG, TBC1D22A, CLCN3, TBC1D19, TMEM131, RAX, TSKU, ARHGAP33, HSPA2, KIF2C, HEXA, MOCS1, PHKG2, MON2, CHGA, ZMYM2, RYR1, RHOQ, FOXJ2,
ACD, DOP1A, HMX1, SERPINH1, KATNIP, FABP2, CRIPT, CTDSP1, SCGN, SLC16A4, PDGFD, USP11, DYNC1LI2, PLD3, TNFRSF10C, P3H1, PLEKHF1, TSPAN15, UBXN7, HSPG2, UNC50, SECISBP2L, ZNF10, FMR1, KDM3A,
DYNC2LI1, LRRC1, ZNF12, USP24, NOS1AP, TAC3, TVP23B, PRR14, INHBC, ATG4A, CANX, SCGB2A1, CDKL3, SIL1, STX4, RND3, IFRD1, PSPC1, PHEX, DDX6, LOC124907837, ITGB3, CYP39A1, PRKAR1A, GJC2,
CBX7, EXOC3, TAB2, TMEM214, CHST1, TMED10, STX8, TP53AIP1, KEAP1, DYNC2H1, IRF2BP1, MGRN1, ZKSCAN2, GNB5, ZKSCAN4, IRGQ, BBS1, BRWD1, P2RX4, OPTN, PPFIBP2, TESK2, STATH, VSIG10, PLOD3,
TNXB, SERPINB4, BEX3, PIK3C2A, HMGCL, PTEN, WIPF1, SELENBP1, SLC39A9, GM2A, ERBB4, USP47, DNAJA4, GLG1, QTMAN, HSPB3, NINJ1, PGRMC2, SLAMF1, KEL, CDKN2C, PHLPP1, CRYBB1, PPP4R3A, DNAI4,
CLCN6, PPT2, PPM1B, KIF3B, RCOR1, TBX3, ZC2HC1C, MAGED1, MLPH, FCGRT, MKNK2, VPS9D1, FUZ, AP5Z1, FEM1B, FARP1, AMOT, DPY19L4, KCNK10, STAG2, PCDHGB5, OVGP1, RBM15, PGAP1, BICRA,
PPP1R15A, DAZAP2, BTBD3, ODAM, SSR2, ILRUN, SF3B2, BBS9, IL2RB, TSGA10, UPF3B, BCKDHA, CORT, RANBP17, INHA, CLIP1, ELF3, CRYGD, RALGPS1, STAM, COL18A1, STX5, TMCC2, ERBB2, CITED2,
PRR11, DCTN2, SCN4A, PPM1D, GPAA1, PALMD, CDKAL1, TET3, TSG101, PRSS8, MEIS2, ACTL8, CHKB, RNF10, NBEA, MAN2A2, VPS13D, MED12, ZNF75D, IRS1, AACS, ARIH1, CLSTN1, TRAM2, MXD4,
ARID5A, ZFHX3, THNSL2, PACRG, PCBD1, SYT17, TRPV5, MLYCD, MPG, COL1A1, SPATA7, ARHGEF7, DDOST, STK38, TGFBR3, RDH5, SEC22B, CALCOCO2, CTSL, HCAR3, PAFAH1B1, DYRK1B, UBE2A, PSMB4, EIF2AK1,
ERCC3, RAD50, ARCN1, BUB1B-PAK6, NFRKB, BRS3, ARMCX6, GCM1, CMTR1, PTPN13, GALNT12, P2RY6, MAPRE2, ABL1, LAMP1, CASK, MYCL, CDK13, ZNF536, MYOT, SSUH2, ZNRF2, TIE1, SGCE, ITGA7

Decreased expression (1000):
C1QBP, PSMG1, TMEM109, RUVBL1, FABP5, CDC45, CYCS, MYC, TSEN2, POLE2, RPIA, EBNA1BP2, NOP16, CD320, PAFAH1B3, CCDC86, PPRC1, MRTO4, PDSS1, MRPL12, TIMM9, NME1, NUP93, TRAP1, ELOVL6,
PCNA, ACOT9, BYSL, PUS1, MCM3, MYBL2, FAM216A, ISOC1, CISD1, POLR1G, RABEPK, ENTR1, SLC5A6, ADRB2, PUS7, DDIT4, GRPEL1, ABCE1, BCS1L, SLC25A32, RRS1, ACOD1, NXT1, NUP85, TIMM23,
NPM3, CCND3, PAK1IP1, DPH2, SRMS, PRPF4, AIMP2, HAT1, PFN1, GLRX2, DUSP6, MRPS16, COG2, TWNK, RIOX2, RRP9, TRIP13, SIGMAR1, TIPIN, WDR12, GNL3, MSMO1, AARSD1, POLG2, NOP56,
MT1X, EEF1E1, PPA1, ENOPH1, UCHL5, MAK16, TFB2M, PWP2, DCK, DNM1, LBHD1, NHP2, BOP1, MRPS2, FOSL1, DSCC1, RPP40, FASTKD3, GEMIN4, MRPL16, PYDC1, SPRY4, NT5DC2, URB2, NAA15,
POP5, CDC6, DKC1, WDR43, PSME3, AURKB, SURF2, PMS1, MCM6, NFIL3, MTFR1, IPO4, ATP5MC1, TUBG1, ARHGDIA, WDR74, DSN1, ZNF593, IER3, CBR1, FXN, BRIX1, GART, NDUFAF4, MRPL3,
LOC128966622, POLE3, COA4, CTPS1, NAT10, AK8, MAPKAPK3, PARP1, GFOD1, MTERF3, HEATR1, RPS6KA1, OXLD1, FEN1, EXOSC5, IFRD2, PFAS, NLE1, CFAP298, PYCR1, FAAP100, PPY, GINS1, HAUS7, MRPL15,
MRPS17, WDR77, NPR2, POLR2I, OGFOD1, TIMM8A, MRPS7, CENPX, PGAM4, GINS2, NOLC1, THUMPD2, PA2G4, GAR1, MAT2A, UBE2N, CUTC, NTAQ1, RFC2, SPOUT1, POLR3K, CCT5, MCM10, PYCR3, INTS12,
LSM6, TLCD3A, MRPL58, NOC3L, PRR7, COASY, RRP1B, MRPL35, GMNN, HMOX2, RRP15, DCTD, HDHD5, GTPBP3, PLEKHJ1, PAM16, RFC4, INPP4B, NUP42, TIMM8B, MYCBP, CDCA4, U2AF2, SPPL2A, UBIAD1,
PRMT3, DNTTIP2, NDUFB6, NELFCD, HSD17B10, GADD45GIP1, GTF2E2, DUS1L, TRAPPC4, MSTO1, NFKBIA, CDK4, PFDN2, PRPF19, DCTPP1, SMYD5, CLPP, NCLN, LRFN4, DNAJC9, MIS18A, RRP7A, G3BP1, SNRPD2, PALS2,
SLC20A1, DUSP4, BCCIP, TTC4, PPARG, PAICS, SRRD, DHX35, MSN, POLA2, PRMT1, EZH2, RXYLT1, AK4, GEMIN6, MPHOSPH6, MECR, AMDHD2, NOL11, MRPL17, BPHL, PAGR1, NAE1, ZNF22, FJX1,
DTL, DNPH1, SRSF7, FTSJ1, PSMC3IP, NOP2, ACY1, HMGA2, DNMT1, MRPL42, TAF1A, ETV4, TFB1M, EXOSC8, POP7, POLR1D, SS18L2, SLC37A4, TOMM40, UMPS, HNRNPAB, IMP4, HEMK2, POLR2K, EXOSC2,
ADSL, MAPKAPK5, VRK1, UCK2, SLIRP, ITGAE, PREB, MCUB, ZBTB24, HEATR3, POLR2H, DTYMK, LSM7, POGK, FABP1, ICAM3, NIP7, MTPAP, SNRPA1, RIOX1, PLGRKT, ADISSP, MRGBP, EMG1, NDUFAF3,
ETV1, TRIB3, E2F5, ABCF2, TUBA4A, DHODH, TXNDC9, RPUSD2, TTI1, CDC7, WDR3, PRMT5, TK1, LAP3, SDHAF3, TRMT2A, EREG, METTL1, TAF9, PARP2, GCSH, AGMAT, POLR2D, SLC2A6, CAB39,
GTF2A2, RPF1, SSBP1, SUV39H1, MTCH2, TMEM126B, OIP5, TMEM177, ESF1, PNO1, ISG20L2, SETMAR, IL4R, PUF60, TTLL12, NLRP2B, APEH, DHFR, POMK, ITPA, TNFRSF12A, TOE1, SNRPF, QTRT2, PDF,
EIF2B3, DBF4, LYRM1, TRMT61B, ABT1, ANAPC10, NOAZFP, PDCD5, AK6, GEMIN2, JMJD4, PUM3, TTC27, PSTPIP2, JPT1, CHST10, GPD1L, ZNF274, JADE2, WDR4, DPM2, NME6, UBE2G2, TFAM, DDX56,
ASB13, NUP62, NOC2L, LCMT2, DDX39A, CDC25A, PCYT2, TARBP1, UTP6, PNPO, SLC1A3, OSGEPL1, FKBP5, IRAK1, MCM4, EMC6, MIURF, STMN1, MRPL39, NSMCE4A, TOMM34, CNBP, NOP14, IMPDH1, NOL8,
ACTR5, EGR1, MRPL46, MCAT, MCMBP, YRDC, TCL1A, SAC3D1, DFFB, TBCCD1, LBR, RMI1, CSTF1, LSM4, EIF4E, SLC35F2, WDR18, METTL2A, BZW2, GTF3A, TUBA3E, MRPL4, SNRPE, TEAD4, NDUFAF1,
PPM1G, CETN3, FLVCR2, RPA3, SEH1L, SNRPG, NAMPT, EXOSC9, POLR1E, TMX2, SLC43A1, RAN, POLD1, KYAT1, CSE1L, RPL26L1, CIAPIN1, TRA2B, PDCD11, CKLF-CMTM1, TIMM17A, ZNF239, PHC2, EEF2KMT, PRKX,
EIF2S1, RSAD1, GTF2H4, SMARCA4, XPNPEP1, ZNF783, HIGD1A, PAXIP1, TIMM10, VARS1, RBFA, POLR3G, LOC128966597, IFITM3, CLN6, TIPARP, ATAD3A, PSMA4, GTPBP4, ANXA7, RPL35, ALG5, DRAP1, EXO1, EXOSC4,
GINS4, PPIF, NAA10, COA7, EIPR1, LRRC20, TMEM33, CRLF3, ERCC6L, TEX10, LAMTOR2, AK2, DUS4L, TUBA3C, HPS6, OXSM, MRM2, NUP37, REXO4, CHAF1B, AIDA, RSU1, NARS2, THOC7, ALDH1B1,
MKKS, UCHL3, AKAP11, SRSF2, RFC3, SLC25A15, ENDOG, PPP1R14B, FGFBP1, TMEM185B, MCM5, FKBP11, NOP10, SLC39A4, RPS6KA4, WDCP, DDX50, TEFM, USP39, MRPS35, DDX10, CYREN, DDX28, MRPS31, MAD2L1,
SNRNP40, SQOR, TAF4B, ZNF551, GMPPB, CENPU, MCL1, B3GAT3, NUDT1, MRM3, HLA-DRB4, RUVBL2, SLC25A10, UBA3, SELENOT, ISOC2, PSMD14, ATIC, ACYP1, NUP155, TLR2, ASTE1, FLAD1, ZNF692, LYRM4,
MTRR, SRSF6, HOPX, MRPS18A, MRPS34, RNF126, TRMT11, RIDA, MT1E, UPP1, SH3D19, COLGALT1, FAH, IMPA1, ASF1B, DHX30, RBM34, BCAP29, TIMM50, UROS, USP1, HGH1, GPN3, UQCR10, TMEM147,
SRI, DUSP7, KLF2, ZNF587B, FARSA, COMMD8, APRT, TIMM44, ELAC2, TEDC2, NOL7, ZPR1, ETV5, ZFP36L2, NCS1, SDF2L1, CEP83, DONSON, IFIT5, MT1H, PTCD2, CCDC51, LSM5, GMFB, NFKBIB,
SFXN1, DESI2, LETM1, TUBA1B, AGPAT5, PTCD3, LINC02762, MTG1, ZWILCH, BZW1, SUCLG2, LRP8, DIMT1, PSMA3, GPS1, UNG, MCUR1, ZC3H15, NSMF, SMYD3, EIF6, HNRNPF, NDUFB2, P2RX5, TIMM13,
RCL1, GTF2H2C, E2F1, LIAS, ARHGDIB, KANSL2, AUNIP, POLR1F, POLR2L, ATP5PO, APOO, TMEM158, MCM7, PSME2, AQP4, PSRC1, CEP170, RFC5, LSM2, LIPT1, LOC124905557, ARIH2, DVL1, AASDHPPT, NDC1,
TOMM6, RAB5IF, OASL, RWDD2B, DLGAP3, IFI30, STOML1, SDAD1, ATP5MF, MRPL37, BID, BRCA1, RNPS1, ACOT7, POLRMT, EMP1, DNA2, UQCRFS1, CERS1, ADORA2B, GATC, TBCE, SMYD2, TRIM27, ATP5MC3,
TUBA1C, PALB2, MTHFD1, PRPF31, UTP25, SDHB, ZNF83, TRIM14, IGFLR1, DDX19A, TIMCC, TRMU, NOC4L, RPL39L, NCBP2, HSPA14, TSC22D3, SLC25A16, ATG3, DNAAF2, UBE2V2, NUP54, RECQL4, GALE, HLF,
DGUOK, ZFP36, SLC27A5, IMPDH2, ERCC2, PRR3, ID1, DCAF17, AP1S1, ASNS, TMA16, PRDX4, AFG2B, NUFIP1, PSMB3, LPAR2, ID3, ITGA6, PFDN6, ZNHIT2, TCOF1, PPP1R8, GLRX3, QDPR, DAZAP1,
ATP1A3, TRAIP, ITIH2, UQCRQ, CLTB, FASTKD2, ASDURF, KCTD12, PMP2, KRI1, EMC8, VBP1, AHCY, CNTFR, MED22, CCNF, PES1, COTL1, NDUFA7, MED28, WDR46, APOM, CDT1, PYGL, HADH,
TP53RK, EIF5, CDK5RAP1, ARHGAP22, METTL8, ACOT8, SLC6A15, UQCR11, RFXANK, LIF, CDK5R1, ANAPC1, SSR3, DUT, S100A2, MRPL34, THAP7, MLXIPL, NDUFS6, CGRRF1, RGS19, PHLDA2, SRSF3, URB1, ASL,
ZBTB16, TAF5L, CEBPD, FAM174C, HSPBP1, TOR3A, TMEM160, CILP, MAP3K14, SNU13, TEX30, MT1G, NELFB, PHB1, FASTKD4, LMO2, CEP72, CCNA2, PCP4, CTNNB1, HMGN4, POLR2F, LOXL1, SPDL1, CSPG5,
IPO9, MDN1, METTL18, ACTL6A, LIPG, E2F3, NME2, MRPS27, BICD2, SCO2, CHCHD7, MKRN2, MAPKAP1, ALG3, MDFI, OSBPL8, SRPRB, KANSL1, PPAN-P2RY11, TMEM204, BARD1, POGLUT1, CCT7, SRD5A1, LRRC59,
PRSS2, ARHGEF26, PDCD2, SSB, SLC35H1, RHBDF2, LSM3, GALP, ZNF696, TACO1, SERPINE1, CORO2B, NAP1L1, STEAP1B, SYNCRIP, SEPSECS, SUGCT, TMX1, SRP9, ZNHIT3, SLC2A5, PRELID3B, FBXL6, TBC1D2, PLXDC2,
PSMD6, UTP18, MRPL44, WDR41, LARS2, TTI2, PITPNC1, ASF1A, COL10A1, PLK3, SNAI2, TUBGCP5, WDR82, ADO, TYW2, MTO1, NEK4, YWHAH, STOML2, RNASEH1, GSTO1, CCDC59, RNF34, PCDHB11, DDX18,
MCTS1, SMAGP, SUMF2, MIIP, RFTN1, NUTF2, RBM15B, PSMB10, CMC2, MNAT1, YARS1, MOGAT2, PSMF1, PDCD10, MEMO1, MT2A, TRIB1, BLMH, GBP1, SCARB1, AKAP12, ARPC5L, PUS7L, RFWD3, TRIM21,
POLD2, EPCIP, NAP1L3, PPM1F, SMN2, CAPN15, TMA7, MYO19, RNASEH2A, SNUPN, LDLR, CDKN3, XRCC3, SNRPB, RBX1, ALOX12, FN3KRP, SF3A3, TBL3, IL13RA2, ATP5F1D, HSPE1, AGK, CLNS1A, ATAD2,
ODR4, RAP1GDS1, UBE2NL, MTHFD2, SPRY2, LRRC15, IER2, KARS1, CYP27B1, THOP1, DYNLT1, OPA3, MARCHF1, RBL1, TMEM50B, WDR76, TDP1, GGCT, SETD6, MTAP, COQ2, TRIM66, CCT3, TUBB4B, MYBBP1A,
GGH, ILF2, BCL7B, PRPS1L1, SCML1, PVR, RSL1D1, METTL5, IL1RAP, ERH, PMPCA, F12, PIGH, STEAP1, CDC123, UTP14A, AKIRIN1, MAB21L2, COQ3, SNRPD3, FERMT1, ESRRA, SLC52A2, DDX54, TFRC,
RHOH, ZWINT, SSNA1, RAD51, H2AZ1, VCPKMT, RRP8, SNRPB2, STAC, SLCO1B3, ATP6V0B, GRSF1, SNX10, TMEM120B, FANCF, WDHD1, TCTA, FANCE, PRSS21, EIF4G1, RCC1, ANKRD46, SFTPD, BAALC, NUDT6

Gene list: CRCGN016_MCF10A.WT.HP_24H:G14
tanespimycin 3.33 um perturbation at 24 h in MCF10A.WT.HP (Carcinogenome)
